# Differentially Expressed Proteins In Cerebrospinal Fluid Of 12 Wk R6/2 Mice PXD004973

Organism: Homo sapiens
Source: Enrichr library HDSigDB Human 2021
Set type: gene signatures collected for Huntington's disease research
Resource: https://www.hdinhd.org/

Genes (25):
ALDH1L1, ALDH1L2, EFEMP1, H2AZ1, H2AZ2, H4C1, H4C11, H4C12, H4C13, H4C14, H4C15, H4C16, H4C2, H4C3, H4C4, H4C5, H4C6, H4C8, H4C9, IGFBP4, ITIH1, PPP5C, PTMA, RBBP9, RNASE4
